# sorafenib homo sapiens gpl6244 gse35907 chdir

Organism: Homo sapiens
Source: Enrichr library Drug Perturbations from GEO 2014
Set type: genes differentially expressed after treatment with a drug or compound
Resource: http://www.ncbi.nlm.nih.gov/geo/

Up-regulated or higher (144):
JUN TFCP2L1 KIF15 P2RY13 NEGR1 PCLAF PMAIP1 DTL KNL1 MYLIP BAG3 CDCA7 FGF16 HTRA3 SLC16A1 SLC25A33 TM4SF1 TGM2 FOXM1 CD80 ZNF385D MYO1B AFDN ECE1 NAV1
PLCH1 SULT1B1 CD48 SLCO4C1 HBB ABTB3 CA2 PTX3 JAK3 DUSP5P1 CCNE1 DZIP1 FBXL2 IGFBP2 RUMY1 SORT1 EPCAM CCN3 SIRPB2 TIFA CXCL8 ITGA9 MKI67 CYP4F2 RNU5D-1
GTSF1 MIR675 ICAM1 CCDC3 TBXA2R TYMS RNASE2 SPRY2 EREG MTSS2 CRIP2 TOP2A GINS2 THSD7A COL14A1 TIE1 CNN2 MFAP4 DSC2 H3C2 IER3 VLDLR SCD CENPV SNRNP25
CDC6 PLK1 TRIB1 SPP1 CDC45 PIR NETO2 CD81 PSAT1 GASK1B CCL5 CNKSR3 TLR4 RUNDC3B NT5DC3 CKAP2L LAPTM4B KIF14 DPP4 OR52N1 FBXL13 GPR171 INPP4B NFKBIA CEP55
SON SLITRK4 SFMBT2 CFI CLMN IL2RA PHKA1 C4orf46 PRSS3P2 TNFAIP3 TICRR BANK1 CD69 HCK PRSS3 PTTG3P VEGFA AUNIP MELK CCNE2 CP ACP3 FLJ45950 CCNB2 LOC1720
MMP15 ANXA3 ADGRG3 MARCKS CC2D2B LIN28B APP CDC42EP3 ITGA2B KIF20A ADGRL3 MPO TOMM6 DLGAP5 SUCNR1 NCR3LG1 SLC4A4 BIN3-IT1 SUMO1P3

Down-regulated or lower (37):
BEX4, RSAD2, ABCA5, MX1, SNORD116-22, CRLF2, IFIT1, SPATS2L, SNORD116-14, SCRN1, SPINK2, IFIT2, PPBP, JHY, DNTT, IL17RB, SNORD116-15, SNORD116-23, BMPR2, PLXDC2, ALOX5AP, IFIT3, SNORD116-1, SNORD116-9, OASL,
OAS3, HPGD, CDH9, MX2, ABCC4, SLFN5, ITGA2, SELL, LGALS3BP, JAKMIP2, CRISP3, SNORD116-20

Study: GSE35907
